# LJP005 PC3 24H-mitoxantrone-10

Organism: Homo sapiens
Source: Enrichr library LINCS L1000 Chem Pert
Set type: genes differentially expressed after treatment with a drug or compound
Resource: https://clue.io/

Up-regulated or higher (133):
ACKR3, ADD3, AGA, AHSG, AKR7A2, ALDH5A1, AP3S1, APOA1, APOB, ASNS, ASPN, BCAM, C1orf54, CADM1, CALD1, CAV2, CD48, CDC42BPA, CDH1, CDH11, CEMIP, CFB, CIAO3, CLIC5, COL11A1,
COL6A1, CPE, CTSO, CXCL10, CXCL12, CYBRD1, CYP4B1, DNAJC12, DOK5, DPYSL3, EGFL6, EIF5A, EPCAM, EPHX1, F13A1, FBN1, FLRT2, FN1, GAB2, GADD45B, GALNT1, GAS6, GPC3, GPNMB, GSTM3,
GUK1, H1-2, HGSNAT, HLA-DQA1, HLA-DQB1, IDH2, IDS, IFITM1, IFT57, IGFBP2, IGFBP3, IGFBP5, IL6ST, INHBA, ISYNA1, ITFG1, ITGA4, ITM2C, KCNK3, LAMP3, LAPTM5, LRRC15, MAGEA3, MAGEA6, MAGI2,
MAN1A1, MDFIC, ME2, MMP9, MSLN, NDUFB2, NME5, NPTX2, NT5DC2, NTS, ORM1, PCSK1, PCSK6, PLAGL1, PLVAP, PON2, PRAME, PRKAR2B, PSMB9, PSPH, PTGS1, PXDN, RGCC, RGS16, ROBO1,
SCG5, SCGB1A1, SCNN1A, SDC2, SELENBP1, SELENOP, SERPINA1, SERPINA5, SERPINE1, SERPINF1, SFTPA2, SFTPB, SFTPC, SH3BGRL, SLC6A8, SLCO3A1, SLIT3, SORT1, SPON1, STK38L, SULF1, TBX2, TCF4, THY1, TIMP3,
TMEM14B, TMEM204, TP53TG1, TPGS2, TSPAN7, TTC3, UBE2B, UQCR11

Down-regulated or lower (114):
ABCF3 ACBD3 ADNP ADO ADRB2 AHNAK AKAP1 ALDH1A1 AMD1 APOD AQP3 ATP1B1 BAG3 CA12 CANT1 CBR3 CCNA2 CCNG2 CD24 CDC20 CDC25B CEBPB CRYBG1 CX3CR1 CXCL14
DKK1 DLGAP5 DNAJA1 DNAJB1 DUSP4 DUSP5 DUSP6 EIF5 EIF5A EXOSC4 FASTKD5 FOSL1 GOLM1 GRWD1 HEXIM1 HOXA10 HOXB6 HSPA1A HSPA8 HSPB8 IER3 IGFBP6 IMP3 KANK1 KEAP1
KIF14 KRT14 KRT18 KRT7 LGALS1 LRIG1 MAPK6 MAT2A MED1 METTL3 MRPS30 MTERF3 MYC NCK1 NET1 NFIB NFKBIA NKX3-1 NOP56 NOSIP NOTCH2 NRIP1 NUP62 PARP2 PCNA
PDLIM1 PHLDA1 PLK1 PRNP RBM15 RGS2 RIN2 RIOX1 RPL36AL RPS11 S100A11 SALL1 SCAND1 SCGB2A2 SDC4 SERPINB5 SETD5 SFN SLC16A3 SLC5A3 SMAD3 SOX9 SPRR1A SPRY2 SUV39H1
TCN1 TIAM1 TIPARP TLE1 TM4SF1 TOMM70 TXLNA USP22 VEZF1 WDR6 WDR82 WEE1 ZFP36L1 ZNF185
